Organism: Homo sapiens
Source: Enrichr library LINCS L1000 Chem Pert Consensus Sigs
Set type: genes differentially expressed after treatment with a drug or compound
Resource: https://maayanlab.cloud/sigcom-lincs/#/Download

Up-regulated or higher (246):
ANXA1 LSM5 NOLC1 DPYSL3 CYP4B1 FGFR1 SPP1 NXT2 HSPA8 RPS4Y1 OAT PLEKHM1 NPY1R HNRNPA2B1 EEF1D PRC1 UCP2 HMG20B SHCBP1 STUB1 TNFSF10 CCNF SDC1 TRIM29 ZFPM2
FSTL1 SEMA6A SLC35G2 VPS28 ZBTB20 CDKN2A ICAM2 SERPINB9 HSPA13 PELI1 FANCG COL3A1 CYB5R2 MX2 LRP4 GGCT S100A7 CCND2 DMD MTF2 MMP7 NID1 CXCL12 DOK5 NCAPD3
KRT5 KDM3A ERG PON2 MARCKS HOXC6 ATG3 KRT23 SERPINB5 KRT14 WWTR1 ALOX5 FKBP5 ENTPD1 BGN BCHE CCNB1 CD93 PITRM1 PLAT KRT17 ARNT2 MAGEA3 SELENOP CXADR
ADGRG2 BICC1 TMX4 PRIM1 FSCN1 ADD3 MFAP2 SCGB2A2 MYBL2 VCAN MT1E SELL ATP8B1 EIF5A SV2C GAS2 TYRP1 HELLS SERHL2 HLA-DOB TPK1 NSG1 CYBA CD200 LMNB1
CYP2A6 DDB2 TSPAN3 SRGN DLG5 CYTL1 DHRS2 CDC7 DGLUCY FRZB KCTD12 SSPN CEP170 AHNAK RASL11B PTPRN2 PUF60 TMT1A TOX GIMAP4 HERPUD1 LRRC37A3 CDH2 NNMT NPTX2
GUSB KIF20A DAPK1 MT1F TWIST1 CDKN1B CX3CR1 GJA1 RRAS2 THAP12 PRDX2 ACAT2 ISYNA1 PLCXD1 CAPN2 MGP TAGLN FEN1 RRM2 TAC1 TFDP1 EI24 SYNM CDCA3 TMEM45A
POSTN ADA2 CHSY1 NUP93 STK32B CYBB HAT1 CD36 FANCL EFNA5 SLC75A1 VIM RELN MSN GDPD5 MS4A6A EIF1AY PODXL HSPA1A ZNF512B GRAMD1C CADM1 C2CD5 CBR3 UBE2E3
MAB21L2 SLPI HNRNPM NAAA DNMT3B MNDA PCLAF PCDH9 TLR4 FABP4 ANOS1 RNF38 MEF2C FTO LIG1 BHLHE41 PSIP1 SORL1 SAMSN1 FZD10 CRABP1 FANCI PLSCR4 CCNB2 TNFAIP2
TMSB15A FEZ1 CXCL14 PCTP STK10 MAFB CDKN2C MELK SERPINB4 NMI PRDX4 MAGEA6 PRPH BTG3 VCP CFH NFIB PIP SACS ARHGEF40 CHST15 EIF5 NES MKNK2 ALCAM
LYPLA1 NANOG DCLK1 TFPI SPARC IRAK3 GNAI1 SEPHS1 TACSTD2 RANBP6 MSANTD2 LY75 JPT1 SLC25A37 PPP1R3C PFKFB3 KRT7 APOBEC3B COL1A2 PDE4B HMMR

Down-regulated or lower (237):
ABHD6, ACOX2, ACTN4, ADAMDEC1, ADM, AGR2, AHCYL1, AKAP9, ALDH1A1, ALDH3A1, ALDH3A2, AMDHD2, ANKRD12, APBB2, APOD, AREG, ARL8B, ASAP2, ASNS, ATF3, ATP6V1D, ATP6V1E1, BACH2, BAG2, BASP1,
BCL7A, BIK, BLVRB, BRD4, C1R, CA11, CA12, CAMK2N1, CAP2, CAPN1, CCNB1IP1, CD2, CD44, CD9, CHP1, CKB, CLDN3, CLDN4, CLDN7, CLIC3, CLMN, CNOT3, COL6A3, CPA3, CPM,
CTH, CTSB, CTSD, CUX1, CXCL1, CXCL2, CXCL3, CYP1B1, DBP, DHRS7, DMPK, DSP, DUSP4, EAPP, ECM1, EEIG1, EFNB2, EIF4G3, EMC3, EMP1, ENC1, EPHA4, EPHX1, EPS8L2, F3,
FGG, FIS1, FPR3, FTH1, FUT9, G6PD, GADD45A, GADD45G, GALE, GATAD1, GCLC, GEM, GLUL, GNAS, GOLM1, GPNMB, GREB1, GRIA2, GRINA, GSDME, GSN, GSTO1, HDAC5, HDDC2, HDHD3,
HLA-DQA1, HMOX1, HOXB2, HPSE, ID2, IDO1, IGFBP2, IGFBP6, IL1B, IL6R, IL7R, IPO13, KCTD13, KCTD5, KDELR1, KIAA0513, KLF4, KLF9, KLHL24, LEF1, LEPROT, LGALS2, LHFPL2, LPAR2, LRIG1,
LRP5, MAOA, MAP7, MBP, MCOLN1, METRN, MGLL, MKNK1, MLPH, MMP14, MSMB, MUC5B, MVP, MYB, MYH9, MYL12B, NAPA, NDUFA3, NDUFV2, NOTCH1, NPC2, NSMF, NUCB1, NUPR1, NYNRIN,
ODC1, ORAI3, OSR2, PDE4DIP, PDHX, PDLIM7, PDP1, PDPK1, PFKM, PGC, PHACTR2, PHLDA2, PIGR, PITX1, PLA2G2A, PLA2G7, PLD3, PLPP3, POLR1D, POLR2I, POLR2J, POR, PPP1R15A, PRDX1, PRSS8,
PTK2B, PTP4A1, RAD23A, RAD23B, RALA, RASGRP1, RELB, RGS10, RHOD, RIT1, S100A14, SBF1, SERPINB2, SERPINE2, SFRP4, SFTPB, SH3GLB2, SLC16A6, SLC38A1, SLC38A6, SLC3A2, SLC67A1, SLCO4A1, SMPDL3A, SMYD3,
SNRPD2, SOD2, SPRED2, SPRY1, SPTSSA, SQSTM1, SRC, SRCAP, SSBP2, STC2, STK39, STRN4, STXBP2, TCL1A, TFF1, TGIF1, TIAM1, TIMM22, TIMP3, TIPARP, TLK2, TLN1, TNFAIP3, TNFRSF12A, TNNT1,
TOM1, TPD52L1, TPSAB1, TPSB2, TRAF5, TRAPPC6A, TRIB2, TSPAN1, TSPAN5, TXNRD1, UBE2M, WIPI1

Set: Resorcinol
